# CRCGN009_HEPG2_24H:E06

Organism: Homo sapiens
Source: Harmonizome dataset Carcinogenome Chemical Perturbation Carcinogenicity Signatures
Set type: small molecule perturbation
Association: gene-small molecule perturbation associations by differential expression of gene following small molecule perturbation
Measurement: gene expression by L1000 assay

norethindrone 0.64 um perturbation at 24 h in HEPG2 (Carcinogenome)

Increased expression (32):
- MAP7 (microtubule associated protein 7)
- PPARG (peroxisome proliferator activated receptor gamma)
- MINDY1 (MINDY lysine 48 deubiquitinase 1)
- STK10 (serine/threonine kinase 10)
- CIAO3 (cytosolic iron-sulfur assembly component 3)
- STIMATE (STIM activating enhancer)
- MSRA (methionine sulfoxide reductase A)
- CCL2 (C-C motif chemokine ligand 2)
- CHMP6 (charged multivesicular body protein 6)
- GSTZ1 (glutathione S-transferase zeta 1)
- CXCR4 (C-X-C motif chemokine receptor 4)
- EPN2 (epsin 2)
- CDPF1 (cysteine rich DPF motif domain containing 1)
- PEX11A (peroxisomal biogenesis factor 11 alpha)
- IKZF1 (IKAROS family zinc finger 1)
- HLA-DRA (major histocompatibility complex, class II, DR alpha)
- MAP3K4 (mitogen-activated protein kinase kinase kinase 4)
- CCNF (cyclin F)
- PLS1 (plastin 1)
- ABHD6 (abhydrolase domain containing 6, acylglycerol lipase)
- SRC (SRC proto-oncogene, non-receptor tyrosine kinase)
- DYRK3 (dual specificity tyrosine phosphorylation regulated kinase 3)
- NUDT9 (nudix hydrolase 9)
- CEBPD (CCAAT enhancer binding protein delta)
- CHN1 (chimerin 1)
- PCDHB11 (protocadherin beta 11)
- GPER1 (G protein-coupled estrogen receptor 1)
- SLC35H1 (solute carrier family 35 member H1)
- KLHL11 (kelch like family member 11)
- KCNN1 (potassium calcium-activated channel subfamily N member 1)
- PRSS3 (serine protease 3)
- HLA-DRB4 (major histocompatibility complex, class II, DR beta 4)

Decreased expression (25):
CCNB1 CASP7 PCNA SLC25A13 RPS4Y1 NT5DC2 CDC20 CCDC86 KDM3A ST6GALNAC2 CTSD SLC7A5 CSK LRRC41 PEG10 SESN1 HABP2 DNTTIP2 RALA HMG20B IDH1 ERI3 SF3B4 RNF167 CHIC2
